Organism: Mus musculus
Source: Enrichr library RNAseq Automatic GEO Signatures Mouse
Set type: genes differentially expressed between conditions of a GEO RNA-seq study

Up-regulated or higher (250):
Rpl31 AC149090.1 Fut9 Gbp3 Zfand1 Rplp0 Gm21811 GM10718 Deup1 H2-T23 Ch25h Cyp2d22 Khk Serpinb1a Scrg1 Eef1b2 Cirbp Rps23 Rps27a GM20678 Pfkfb3 Gngt2 Irgm2 Rpl27 Rpl6
Cox4i1 Sympk Rps26 Lix1 Gm12250 C4b Rps20 Pfdn5 Sox11 Rps12-ps3 Usp40 Ypel4 Rpl17 GM10721 Tgtp2 Apobec3 Ttc1 Caps2 Tcea2 Sting1 Ivd Coq8a Gadd45g GM11168 Xdh
Ifi47 Sult1a1 Rpap3 Rpl19 Sec61g Blvrb Pdlim7 Fam107a Ggt5 Depp1 Ubac1 Il2rg Fkbp5 Rhoq Micos13 Rpl9 Lhfpl5 Rpl34 Rpl11 GM10715 Iigp1 Osmr Cd274 Rps15 Galnt15
Cep85l Gadd45a Slco1a4 Rpl22 Lss Mgat4c Gm21596 Rps13 H2-Q7 Rgs11 Zranb3 Csf2rb2 Aldoc Rpl35 Snhg11 Gbp4 GM10801 Dffa Prkab2 Slc10a6 Nt5e Ctsl Iigp1c Rpl39 Gbp6
Parp3 Narf Rps3 Dynlt1-ps1 Atf3 Tmsb4x Selp Gbp10 Or8b53 Tgtp1 Rpl5 GM10800 Snn Vps33a Ccdc177 Rpl3 Lsm7 Slfn2 Psmb9 Rpl7 Ly6a Etnppl GM10719 Cst3 Il18bp
Rps9 Csf2rb Igtp Arg2 Lgals9 Gm11578 Tnfrsf18 Shisa2 Rpl36 Vcam1 Acer2 Rpl37rt Rps3a1 Serpina3i Qdpr Tap1 Rassf4 Adcyap1 Rps24 Defb42 Fam133b Rpl22l1 Gabarapl1 Sycp3 Psmb6
Rps16 Zbp1 Rps7 Rpl37a Vamp7 Eif3e Rps15a GM17535 Sele Catsperz Gbp9 Atg13 GM21738 Rps5 Cyp26a1 Gm14434 Rpl35a Nlrc5 Actr3b Rps6-ps4 Eef1a1 Galnt16 Scg5 Rpl10a Gpr151
Mthfd2 Bst2 Traf3ip3 Gbp2 GM10717 GM10722 Vmn2r-ps43 Gvin-ps4 Gvin2 Kxd1 Rpl7a Dctn2 Pglyrp1 Rbm3 Serpina3n Irf1 Gm11400 Cnst Rpl8 Eif4b Clca3a1 Rps25 Rps19 Npy1r Gm4841
Gm43302 Zfas1 Psma7 Flrt3 Rps18 Gm5148 Lrg1 Rpl24 Nptx2 Slc38a6 Rpl14 Arxes1 Cdh4 Eif3h Ndrg2 Rpl32 Psmb8 Phyhd1 Lcn2 Stat1 Rps21 BC023105 Xtbd1 Cdkn1a Rpl18a
Rpl13a Ndufb4 Ppp2r5c Rpl4 Rpl38 Phykpl Irgm1 Ly6c1 Cxcl13 Gbp5 Gbp7 GM10720 Inpp5k Abcg2 Ifitm3 Etfrf1 Tifa Nrros Plin4 Dcaf8 S100a10 Rps27 Rps17 Eif1ad6 Pik3ip1

Down-regulated or lower (250):
Abca9, Abcg1, Ackr2, Acsbg1, Acss2, Actn4, Adamtsl3, Add3, Afap1l2, Angptl1, Angptl2, Angptl7, Ankrd6, Aox1, Apoe, Arhgef16, Aspn, Atp13a2, Atp1a3, Atp2b4, Bgn, Bhlhe40, C1qtnf6, C1s1, Cacybp,
Canx, Ccl11, Ccnd2, Cd302, Chd9, Chordc1, Chrna3, Chrnb4, Clasp2, Clcn4, Cnbd2, Cobl, Col15a1, Col1a1, Col1a2, Col3a1, Col6a5, Col8a2, Colq, Crispld2, Ctnnd1, Cyp2j9, Cyp51, Dbi, Dbp,
Dclk1, Dcn, Ddhd2, Ddx39b, Dhcr7, Dmtn, Dnaja1, Dpp7, Dpp9, Dync1h1, Ednrb, Efemp1, Efemp2, Efna5, Egfl8, Egr1, Eif3j2, Elovl5, Elovl6, Emp2, Ephx1, Ewsr1, Fabp7, Fads2, Fam114a1,
Fam217a, Fap, Fasn, Fbn1, Fibin, Fign, Flii, Fndc5, Fras1, Frmd4a, Frmd6, Gas6, Gas7, Gbf1, Gdpd5, Gfm1, Gja1, Gm2026, Gm28437, Golga4, Gpc3, Gpr37l1, Gsta4, Gstm2, H1f2,
H2bc4, H2bc6, Hexb, Hltf, Hmgcs1, Hnrnpdl, Cpd, Hoxb5, Hsd17b12, Hsp90b1, Hspa4l, Hspd1, Hsph1, Idi1, Igfbp5, Ighm, Insyn2b, Ints14, Ipo4, Ism2, Itgb3, Itgb8, Itih5, Jag1, Jam2,
Kcnj10, Kdelr3, Lama4, Lamc1, Lhcgr, Lilra5, Lman2, Lpar1, Lpcat3, Lpin1, Lrp6, Lum, Lypd2, Lysmd3, Mapt, Marcks, Marf1, Meox1, Mgl2, Mrgprf, Mrrf, Msln, Msmo1, Mthfd1, Mvd,
Niban1, Nid1, Nid2, Nipal1, Nr1d1, Nrep, Nrp2, Nsdhl, Ntn1, Nup62, Olfm2, Olfml2a, P4ha1, Pak3, Pamr1, Papss1, Pcdha7, Pclo, Pcolce, Pdlim5, Pdpn, Pdxk, Pdzd2, Pdzrn3, Pf4,
Pi4ka, Pltp, Plxdc1, Pmepa1, Postn, Prelp, Prss35, Psg16, Ptk2, Ptn, Ptprz1, Pxdn, Pycr3, Rab15, Rap1gap, Rapgef4, Rbm28, Rbp1, Rcn3, Rgs4, Rlbp1, Rnf157, Rnf24, Rock2, Rpe,
Rpn2, Sbno1, Scd1, Scd2, Sco2, Sdc2, Selenop, Sema4d, Sema5a, Serpine2, Serpinf1, Serpinh1, Sfrp1, Sgcb, Sgce, Sgsh, Sh3kbp1, Sh3pxd2a, Sh3pxd2b, Slc13a3, Slc35a1, Slc6a12, Slco1c1, Smc1a, Smoc2,
Sorbs1, Sorbs3, Sorcs2, Sostdc1, Spry4, Tcn2, Tenm2, Tgfbi, Tm7sf2, Tmed8, Tnfrsf11b, Tpp1, Trib2, Trp53inp2, Ttyh2, Usp11, Vps13c, Wwc1, Xrcc5, Xylt1, Zbtb20, Zfp334, Zfp781b, Zmat3, Zmym3

Set: Nerve Airway-Innervating Sensory Lipopolysaccharide GSE141268 1
Study: GSE141268
